Gene list: BRD-K02708799_GSK-1059615_MCF7_3_h_10_um
Species: Homo sapiens
Database: Harmonizome dataset LINCS L1000 CMAP Signatures of Differentially Expressed Genes for Small Molecules
Set type: small molecule perturbation
Association: gene-small molecule associations by differential expression of gene following small molecule perturbation
Measurement: gene expression by L1000 assay

Increased expression (36):
TXNIP, AUTS2, FBN2, H2BC8, TGFBI, CCL20, PTGS1, MXI1, DHRS3, SLC4A4, IL1R2, 1060P11.3, CASP4, UCHL1, ADD3, EPCAM, PDE8A, EAPP, RGCC, DEPP1, GPER1, SFRP1, EGFR, CADM1, GALNT12,
EXPH5, CXCL8, ANXA1, LGR5, CELSR1, PLS1, SCGB2A1, COL1A2, SPAG4, GCLC, RGS5

Decreased expression (23):
ADAMTS1 ADO BST2 CHRDL1 CLU CXCL13 FABP4 FKBP14 ITGAE KRT7 LAMP3 LDLR LPL MSMO1 NPY1R PPP1R3C PTGDS RPS11 SCD SUB1 SUV39H1 TES TSPAN13
